Organism: Homo sapiens
Source: Harmonizome dataset Tahoe Therapeutics Tahoe 100M Perturbation Atlas
Set type: drug perturbation
Association: gene-drug perturbation associations by differential expression of gene following drug perturbation
Measurement: gene expression by RNA-seq

Increased expression (100):
- HSP90AB1 (heat shock protein 90 alpha family class B member 1)
- ASPH (aspartate beta-hydroxylase)
- HSP90AA1 (heat shock protein 90 alpha family class A member 1)
- MSN (moesin)
- LOC112694756 (uncharaterized LOC112694756)
- ENO1 (enolase 1)
- B2M (beta-2-microglobulin)
- CD44 (CD44 molecule (IN blood group))
- MTSS1 (MTSS I-BAR domain containing 1)
- HIVEP2 (HIVEP zinc finger 2)
- MYOF (myoferlin)
- TBC1D8 (TBC1 domain family member 8)
- SMAD3 (SMAD family member 3)
- VCL (vinculin)
- MYH9 (myosin heavy chain 9)
- FNDC3B (fibronectin type III domain containing 3B)
- EXT1 (exostosin glycosyltransferase 1)
- KLF5 (KLF transcription factor 5)
- MBNL1 (muscleblind like splicing regulator 1)
- INTS6 (integrator complex subunit 6)
- TGM2 (transglutaminase 2)
- MACF1 (microtubule actin crosslinking factor 1)
- DST (dystonin)
- EEF1A1 (eukaryotic translation elongation factor 1 alpha 1)
- SIK3 (SIK family kinase 3)
- NRIP1 (nuclear receptor interacting protein 1)
- ANGPTL4 (angiopoietin like 4)
- ZSWIM6 (zinc finger SWIM-type containing 6)
- ATP1B1 (ATPase Na+/K+ transporting subunit beta 1)
- PICALM (phosphatidylinositol binding clathrin assembly protein)
- ST3GAL6 (ST3 beta-galactoside alpha-2,3-sialyltransferase 6)
- KTN1 (kinectin 1)
- LMO7 (LIM domain 7)
- SEMA3C (semaphorin 3C)
- BARX2 (BARX homeobox 2)
- TPM3 (tropomyosin 3)
- PDE4D (phosphodiesterase 4D)
- HSPA8 (heat shock protein family A (Hsp70) member 8)
- SYNE2 (spectrin repeat containing nuclear envelope protein 2)
- GBE1 (1,4-alpha-glucan branching enzyme 1)
- HSPD1 (heat shock protein family D (Hsp60) member 1)
- ARRDC3 (arrestin domain containing 3)
- WWTR1 (WW domain containing transcription regulator 1)
- POFUT4 (protein O-fucosyltransferase 4)
- NFATC2 (nuclear factor of activated T cells 2)
- HSP90B1 (heat shock protein 90 beta family member 1)
- AGAP1 (ArfGAP with GTPase domain, ankyrin repeat and PH domain 1)
- SEPTIN9 (septin 9)
- UBC (ubiquitin C)
- RPLP1 (ribosomal protein lateral stalk subunit P1)
- ARHGAP21 (Rho GTPase activating protein 21)
- CTNNB1 (catenin beta 1)
- AKAP12 (A-kinase anchoring protein 12)
- PABPC1 (poly(A) binding protein cytoplasmic 1)
- DOK5 (docking protein 5)
- ABTB2 (ankyrin repeat and BTB domain containing 2)
- ANKRD28 (ankyrin repeat domain 28)
- SOD2 (superoxide dismutase 2)
- IPO7 (importin 7)
- KIAA1217 (KIAA1217)
- RPS6 (ribosomal protein S6)
- TXNIP (thioredoxin interacting protein)
- MBNL2 (muscleblind like splicing regulator 2)
- EIF2AK2 (eukaryotic translation initiation factor 2 alpha kinase 2)
- JAG1 (jagged canonical Notch ligand 1)
- STAT1 (signal transducer and activator of transcription 1)
- DIAPH1 (diaphanous related formin 1)
- IFIT3 (interferon induced protein with tetratricopeptide repeats 3)
- ANO6 (anoctamin 6)
- AOPEP (aminopeptidase O (putative))
- SRRM2 (serine/arginine repetitive matrix 2)
- JMJD1C (jumonji domain containing 1C)
- NPM1 (nucleophosmin 1)
- LDHA (lactate dehydrogenase A)
- IGFBP6 (insulin like growth factor binding protein 6)
- GBP2 (guanylate binding protein 2)
- PCBP2 (poly(rC) binding protein 2)
- GOLGB1 (golgin B1)
- SLK (STE20 like kinase)
- IFI44L (interferon induced protein 44 like)
- PPP1R15A (protein phosphatase 1 regulatory subunit 15A)
- CREBBP (CREB binding lysine acetyltransferase)
- RPL37 (ribosomal protein L37)
- RPL35 (ribosomal protein L35)
- PPFIBP1 (PPFIB scaffold protein 1)
- ARIH1 (ariadne RBR E3 ubiquitin protein ligase 1)
- ANKRD17 (ankyrin repeat domain 17)
- FTH1 (ferritin heavy chain 1)
- HSPH1 (heat shock protein family H (Hsp110) member 1)
- AKAP13 (A-kinase anchoring protein 13)
- RBMS1 (RNA binding motif single stranded interacting protein 1)
- HUWE1 (HECT, UBA and WWE domain containing E3 ubiquitin protein ligase 1)
- DNAJC5 (DnaJ heat shock protein family (Hsp40) member C5)
- IRAK2 (interleukin 1 receptor associated kinase 2)
- PDZD8 (PDZ domain containing 8)
- EFNA5 (ephrin A5)
- HNRNPA1 (heterogeneous nuclear ribonucleoprotein A1)
- HLA-E (major histocompatibility complex, class I, E)
- BPTF (bromodomain PHD finger transcription factor)
- CLU (clusterin)

Decreased expression (100):
FLNB, CD55, TIMP3, IL1RAPL1, NDRG1, EMP1, DPYD, AHNAK, PHLDB2, SULF1, NAMPT, DDX60L, TRIO, ABI3BP, HSPA5, ITGA6, RBM39, IGF2, HSPG2, MECOM, GRB10, ZC3HAV1, PALM2AKAP2, ADAMTS16, PODXL,
ADAMTS6, PSD3, BCL2L1, ACTN4, C4BPB, GNAS, SLC35F3, COL17A1, EFHD2, ITGBL1, LMNA, GPRC5A, CDH11, FOXO1, RICTOR, MINDY2, ANKRD33B, ANXA2, EPB41L1, ITCH, HSD17B2, EZR, SLC6A6, LAMA5, ZEB1,
B4GALT5, ARFGEF2, FUT8, GARS1, ZMYND8, SERPINB5, KDM3A, KRT6A, MBOAT2, YWHAZ, OGA, PLEC, DLG1, NAV2, STC1, TAGLN2, TMSB10, PALLD, OXR1, CAP1, SPAG9, ASAP2, WASF2, ANLN, IBTK,
CD99, RPS21, DOCK9, DUSP5, PTHLH, FSCN1, KCNMA1, WARS1, COL4A5, XPR1, HM13, PPARG, ZCCHC7, EIF2S2, FSTL1, TRPC4AP, THBD, SYPL1, ITSN1, ERAP2, ALCAM, SDCBP, CAPN2, ZMYM2, TMEM165

Gene list: Pralsetinib_Hs 766T
Pralsetinib perturbation in Hs 766T cell line (Tahoe Therapeutics)
